iopanoic acid-6348
Homo sapiens, Harmonizome dataset CMAP Signatures of Differentially Expressed Genes for Small Molecules

Set type: small molecule perturbation
Association: gene-small molecule associations by differential expression of gene following small molecule perturbation
Measurement: gene expression by microarray

Increased expression (100):
- EDIL3 (EGF like and discoidin domains 3)
- SLC6A20 (solute carrier family 6 member 20)
- TFAP4 (transcription factor AP-4)
- PAPPA2 (pappalysin 2)
- R3HCC1L (R3H domain and coiled-coil containing 1 like)
- SAPCD1 (suppressor APC domain containing 1)
- MINK1 (misshapen like kinase 1)
- NF1 (neurofibromin 1)
- DCAF11 (DDB1 and CUL4 associated factor 11)
- WRAP53 (WD repeat containing antisense to TP53)
- PAIP2B (poly(A) binding protein interacting protein 2B)
- EMP1 (epithelial membrane protein 1)
- DTX2P1-UPK3BP1-PMS2P11 (DTX2P1-UPK3BP1-PMS2P11 readthrough, transcribed pseudogene)
- CYBA (cytochrome b-245 alpha chain)
- BMP1 (bone morphogenetic protein 1)
- IL17RB (interleukin 17 receptor B)
- MTUS1 (microtubule associated scaffold protein 1)
- HOXC10 (homeobox C10)
- PDK4 (pyruvate dehydrogenase kinase 4)
- KRT9 (keratin 9)
- DNAAF1 (dynein axonemal assembly factor 1)
- RNF122 (ring finger protein 122)
- BMP7 (bone morphogenetic protein 7)
- ADAMTS7 (ADAM metallopeptidase with thrombospondin type 1 motif 7)
- DNAJA4 (DnaJ heat shock protein family (Hsp40) member A4)
- FOLH1 (folate hydrolase 1)
- GIMAP5 (GTPase, IMAP family member 5)
- R3HDM1 (R3H domain containing 1)
- RNF125 (ring finger protein 125)
- RUNX1 (RUNX family transcription factor 1)
- KIR2DL5A (killer cell immunoglobulin like receptor, two Ig domains and long cytoplasmic tail 5A)
- PCM1 (pericentriolar material 1)
- SCN1B (sodium voltage-gated channel beta subunit 1)
- DYNC1LI2 (dynein cytoplasmic 1 light intermediate chain 2)
- GGT1 (gamma-glutamyltransferase 1)
- TLN2 (talin 2)
- KIF5A (kinesin family member 5A)
- FNDC3A (fibronectin type III domain containing 3A)
- PDE3B (phosphodiesterase 3B)
- GBP1 (guanylate binding protein 1)
- CYP17A1 (cytochrome P450 family 17 subfamily A member 1)
- ENTPD4 (ectonucleoside triphosphate diphosphohydrolase 4)
- TSC22D2 (TSC22 domain family member 2)
- AKAP7 (A-kinase anchoring protein 7)
- IKBKE (inhibitor of nuclear factor kappa B kinase subunit epsilon)
- PPP1R3D (protein phosphatase 1 regulatory subunit 3D)
- VN1R1 (vomeronasal 1 receptor 1)
- G3BP1 (G3BP stress granule assembly factor 1)
- PPIL2 (peptidylprolyl isomerase like 2)
- CEP68 (centrosomal protein 68)
- AP1S1 (adaptor related protein complex 1 subunit sigma 1)
- STBD1 (starch binding domain 1)
- VCL (vinculin)
- GGA2 (golgi associated, gamma adaptin ear containing, ARF binding protein 2)
- USB1 (U6 snRNA biogenesis phosphodiesterase 1)
- RPS3A (ribosomal protein S3A)
- BAZ2B (bromodomain adjacent to zinc finger domain 2B)
- SPAM1 (sperm adhesion molecule 1)
- PCDHGC3 (protocadherin gamma subfamily C, 3)
- CCR7 (C-C motif chemokine receptor 7)
- MZF1 (myeloid zinc finger 1)
- FUT3 (fucosyltransferase 3 (Lewis blood group))
- CXCL12 (C-X-C motif chemokine ligand 12)
- NAB2 (NGFI-A binding protein 2)
- MRC2 (mannose receptor C-type 2)
- DVL2 (dishevelled segment polarity protein 2)
- OPA3 (outer mitochondrial membrane lipid metabolism regulator OPA3)
- DUSP9 (dual specificity phosphatase 9)
- CPAP (centrosome assembly and centriole elongation protein)
- ARHGEF1 (Rho guanine nucleotide exchange factor 1)
- ARID1A (AT-rich interaction domain 1A)
- ARNT (aryl hydrocarbon receptor nuclear translocator)
- KCTD13 (potassium channel tetramerization domain containing 13)
- SCN8A (sodium voltage-gated channel alpha subunit 8)
- THOC5 (THO complex subunit 5)
- CD300A (CD300a molecule)
- PLD2 (phospholipase D2)
- PLK3 (polo like kinase 3)
- SIDT2 (SID1 transmembrane family member 2)
- HFE (homeostatic iron regulator)
- LMTK1 (lemur tail kinase 1)
- SLC12A4 (solute carrier family 12 member 4)
- STMN4 (stathmin 4)
- INO80B (INO80 complex subunit B)
- CA1 (carbonic anhydrase 1)
- KCNAB1 (potassium voltage-gated channel subfamily A regulatory beta subunit 1)
- NELL2 (neural EGFL like 2)
- CDC14A (cell division cycle 14A)
- UNC13A (unc-13 homolog A)
- KCNJ5 (potassium inwardly rectifying channel subfamily J member 5)
- CYP2B7P (cytochrome P450 family 2 subfamily B member 7, pseudogene)
- VPS50 (VPS50 subunit of EARP/GARPII complex)
- TBC1D9 (TBC1 domain family member 9)
- ERAP1 (endoplasmic reticulum aminopeptidase 1)
- G3BP2 (G3BP stress granule assembly factor 2)
- RNF126P1 (ring finger protein 126 pseudogene 1)
- ABCA7 (ATP binding cassette subfamily A member 7)
- PDCD2 (programmed cell death 2)
- TRIO (trio Rho guanine nucleotide exchange factor)
- PTCRA (pre T cell antigen receptor alpha)

Decreased expression (99):
F3, SS18L1, OR7E156P, POMT2, PLCB3, ANKZF1, COPG1, CUL9, ZNF767P, ZBTB44, FXR2, KDM4D, KIFAP3, MOGS, LNPEP, QTRT1, PECR, JUNB, JMJD4, PGAP6, CLSPN, MCOLN1, PEX26, ZNF415, TMEM62,
TNNI3, MUM1, TDRD7, CRYBB2P1, SLC46A3, TBX19, MAD1L1, ISG20, DDIT3, JHY, LMBR1L, L2HGDH, KCNG1, RNF141, PIM1, ERCC2, RIPK1, SH3BGR, TROAP, ZNF324, H1-4, ERN2, IL13RA2, SPSB1, TMEM209,
EPHA4, TRPC4AP, EGF, H2AC14, NOC4L, CYP27B1, ANKRD13C-DT, SENP2, SMPDL3A, ECM1, JUP, NSMF, TRAPPC13, MECR, WDR91, HLX, RIBC2, SYNPO, CHN1, ZNF175, TMEM121, GAREM1, ZC3H12A, CAPG, FXN,
SLC17A5, PTDSS2, MACROH2A2, BPGM, MUL1, STEEP1, KBTBD4, CLDN4, TRPV1, PALMD, TLN1, TARS2, GPR137B, PHLDA3, KRT75, CCNJ, NRTN, CTNNBL1, TRAPPC11, LUC7L, IFT54, SLC8B1, EMD, SLC67A1
